Organism: Homo sapiens
Source: Enrichr library LINCS L1000 Chem Pert
Set type: genes differentially expressed after treatment with a drug or compound
Resource: https://clue.io/

Up-regulated or higher (190):
A4GALT, AASS, ABRAXAS2, ACSF2, ADARB1, AIMP2, AK2, AKAP8L, AKAP9, AKR1A1, ALAD, ALDH3A2, AMDHD2, ANGPTL2, ANXA4, AOC1, AP2S1, APEH, APMAP, APOE, APOO, ARG2, ARRB2, ATAD2, ATG13,
ATOSB, BAP1, BBS4, BCL7C, BIRC5, C11orf71, C5, C6orf62, CACNA1B, CACNA1D, CALD1, CALM3, CAPN10, CASP10, CCDC59, CCDC6, CCL17, CCL25, CCND2, CD44, CDC14B, CEACAM5, CENPF, CEP104, CNOT9,
COPS7B, COPS8, CPB2, CPLX2, CRKL, CSF3R, CTBP1, CYP51A1, DCAF15, DCN, DDB1, DICER1, DLGAP2, DNAAF2, DNAJC9, DRD2, DSN1, DTNA, DUSP5, DYRK1B, DYSF, ECH1, EDA, EDEM3, EGF,
EI24, ELAC2, ELF5, ERBIN, ESR1, FAM174C, FAM234B, FBXO24, FOXC2, FRY, GARRE1, GIN1, GM2A, GPR107, GSDMB, GTF2E2, GZMA, HAVCR1, HCFC2, HCG4B, HIGD1B, HIGD2A, HLA-DRA, HNF4G, HNRNPA3,
HOPX, HOXA1, HSP90B1, HSPB1, HTATSF1, ICA1, IFT22, IGFBP1, IGFBP2, IGHM, IL16, INKA2, ITGB1, ITIH4, IVNS1ABP, JUN, KIAA0319L, KLHDC8A, KLHL26, LMO4, LOC100499177, LOX, LSM14A, LY75, MAP2K2,
MAP2K5, MARS1, MATR3, MBD2, MBNL1, MEIS3P1, MIS18A, MLNR, MPIG6B, MSX1, MTCL2, NARS2, NBR1, NCR3, NPAS2, NPM1, NPM3, NPR2, NPTN, NSMAF, NTRK2, OGFOD3, OSGIN1, OTOF, PANK3,
PAX4, PGM5, PHGDH, PKLR, PLPBP, PMEPA1, PNLIPRP2, PNP, PPP1CC, PRCP, PRKAG2, PSMA2, PTPRF, PTPRJ, PWP1, RAB11A, RAB3GAP2, RAD50, RBMS1, REG1CP, RPAIN, RPL28, RPL7, RTCB, SERPINA6,
SHTN1, SLC35A1, SOWAHC, SPR, SSBP2, SUB1, SULT1E1, TAF1A, TAF6, TBC1D13, TGFB2, UTP14A, VWA7, ZKSCAN5, ZNF16

Down-regulated or lower (214):
ADAMTS2, SPAG7, ARPP19, HAND2, ASGR2, ARL1, ARFGAP1, SKIC2, CHKA, CALD1, ANKRD12, FMO2, HSD17B12, CASKIN2, EGFR, COBLL1, STX4, ADAR, CHD3, ELK4, EDNRA, PCM1, APOC4, CRISP3, GNL3L,
CLDN18, CREM, ANGEL2, DSP, ADGRE3, GPAA1, RPL39L, COPB2, PECR, HLA-DRB6, CALR, RFX5, BET1, LRRC41, CACNA1I, HBQ1, GSTZ1, RXYLT1, AJAP1, EMP1, CDC16, CYP1A1, ATF6, HSPA1A, CD4,
CNTNAP1, PLSCR1, ATP2C1, ADAM3A, GABRP, ABL2, GDPD5, TMEM267, CYB561, ALDH3B1, DMAC2, CRYBB1, CNOT4, DCK, CALM3, FIS1, C19orf53, CACTIN, GNA11, AKTIP, CDY1, ELMO2, DIRAS3, DBR1, ARHGAP35,
FN1, ACKR1, AKAP9, GNA12, SGF29, ARF4, BHLHE40, FGFR1, AAK1, ABHD6, AGK, CLXN, XBP1, GIT2, HMGCS1, BACE2, H2BC8, AKAP10, IGF2R, ABCE1, DMAC2L, HDGFL3, GAPDH, IFRD2, APOA1,
GLRX, COX8A, ARMH3, CYB5B, CD84, GFPT1, PLPP1, KIT, GABBR2, CACNA1S, GLDC, CLEC5A, BNC2, ABHD5, CLINT1, MVB12B, ACSBG1, ATP6V1D, CCDC40, HEXIM1, CDK8, STXBP2, CRB1, CASP10, UBE3B,
PTPRK, ALX3, MISP, CSTF1, GUCY1A2, CANT1, EP300, ASMT, EVA1B, CRK, AKR1C3, GNPTAB, AKR1C1, BBLN, CPNE6, BRCA2, PAICS, FPGT, ARID3B, GNB1, FUBP1, CLEC1B, TMEM109, NALF2, CYP2C9,
HNRNPH3, UTP25, CENPC, EFCAB14, ALDOA, BLNK, ADO, CLN3, GNPAT, CEP97, ARL3, CCT8L2, DIO3, ELK1, CD81, CEBPA, ATRN, EVX1, PLEKHH3, B3GALT1, STAT5B, PIK3R4, BLMH, EML3, RAB27A,
NGRN, EPHB1, G6PC2, STK25, DIAPH1, ALDH6A1, FERMT1, EIF1AX, IDH2, CASP7, EHF, ACOT7, TSPAN4, ADCK2, FMO5, PTK2, BLOC1S1, DNM2, CST1, PHKB, NELFB, EHMT1, VCAN, BNIP3L, AKAP1,
CCDC33, ADAM23, PLS1, MAPKBP1, ALDH9A1, TP53BP1, HMOX2, KAZALD1, JMJD6, FAM222B, HDLBP, CCL5, HESX1, FLJ11292

Set: CPC001 HCC515 24H-strophanthidin-10.0
